# CRCGN015_MCF10A.TP53.M_24H:M20

Organism: Homo sapiens
Source: Harmonizome dataset Carcinogenome Chemical Perturbation Carcinogenicity Signatures
Set type: small molecule perturbation
Association: gene-small molecule perturbation associations by differential expression of gene following small molecule perturbation
Measurement: gene expression by L1000 assay

mestranol 32.62 um perturbation at 24 h in MCF10A.TP53.M (Carcinogenome)

Increased expression (27):
- SPAG4 (sperm associated antigen 4)
- DFFA (DNA fragmentation factor subunit alpha)
- NUDT9 (nudix hydrolase 9)
- FGFR4 (fibroblast growth factor receptor 4)
- VGLL4 (vestigial like family member 4)
- KIF5C (kinesin family member 5C)
- MAST2 (microtubule associated serine/threonine kinase 2)
- PPP1R13B (protein phosphatase 1 regulatory subunit 13B)
- CHN1 (chimerin 1)
- COMP (cartilage oligomeric matrix protein)
- HPRT1 (hypoxanthine phosphoribosyltransferase 1)
- ABL1 (ABL proto-oncogene 1, non-receptor tyrosine kinase)
- GADD45A (growth arrest and DNA damage inducible alpha)
- PHKA1 (phosphorylase kinase regulatory subunit alpha 1)
- YTHDF1 (YTH N6-methyladenosine RNA binding protein F1)
- ZNF652 (zinc finger protein 652)
- PSMD10 (proteasome 26S subunit, non-ATPase 10)
- GATC (glutamyl-tRNA amidotransferase subunit C)
- PLS3 (plastin 3)
- PECR (peroxisomal trans-2-enoyl-CoA reductase)
- VIL1 (villin 1)
- BAMBI (BMP and activin membrane bound inhibitor)
- F2R (coagulation factor II thrombin receptor)
- ZNF573 (zinc finger protein 573)
- TLCD3A (TLC domain containing 3A)
- TIMM17B (translocase of inner mitochondrial membrane 17B)
- ARMC1 (armadillo repeat containing 1)

Decreased expression (13):
KRT14 TCTA GRN TOR1A GRWD1 DCK FBXO7 BASP1 P4HA2 KCNK1 TMPRSS11D INTS3 AQP3
